ESR1 knockdown 96h HA1E
Homo sapiens, Enrichr library L1000 Kinase and GPCR Perturbations

Set type: genes differentially expressed after knockdown, knockout, mutation or overexpression of the named gene
Resource: https://clue.io/

Up-regulated or higher (300):
NNAT, CDC34, OR1F2P, KLF17P1, DHX16, SETDB1, NAT10, PLCB2, CMTR1, TOP3B, MYB, WSCD2, ABCF2, HP, GATA2, LNPEP, ZNF701, FGF21, IFNA2, GJC2, EEA1, HPS5, GPR132, F2RL2, CMKLR2,
OR1E1, ACSL6, RAC1, HSD17B14, ABCC10, RRP12, MCF2, TLR8, STX11, LIG4, SLC16A3, SCAND2P, RAB40A, SMPD1, GUCY2C, RAD54B, TRIP11, SCAPER, MLXIP, APOE, CDK20, PFKFB4, SUGP1, KRTAP4-7, IL21,
BCAP29, MPP2, TEX41, CHST5, CIDEA, EDA, PHTF2, HCFC1, ABHD11, GOLGA6A, DDO, FKBP15, RIMS2, KPNA6, AQP6, TLR1, SNAPC3, TPR, CYP39A1, NSD3, STOML1, GPR75, C6orf15, CNTN2, ASCL2,
GPATCH1, DHODH, SND1, ADAM10, ZNF385D, CCN6, CDHR2, EXOC7, TEAD3, ADPRH, LINC01565, EIF5B, LAMA1, RGR, BET1L, CCDC82, CHRNA10, ZNF480, ACOX1, DMRT1, ATF6, EHMT1, DCHS2, TSC1, SLC2A9,
BAIAP3, HIC1, RPL37, HK2, P3H3, PWP2, TAOK2, ERICH1, PDIA5, GYS1, TAOK3, XIST, TMC7, BIN3-IT1, ABCD1, NADK, OR3A2, C9orf78, ZCCHC4, CACNA1G, ZNF41, RNF216, LOXL2, ZNF556, KCNIP1,
KLHL12, CRYBA1, DENND6B, PARP3, CCDC134, SLC12A3, LINS1, GOLGA1, RERE, ADORA1, THRA, TSPY1, ZHX3, NYX, ZER1, OR1G1, RNASEL, RTCB, PRKCE, POLR2F, NTSR2, GPR50, CNOT4, ZNF654, HIPK3,
RTEL1, CSTF2T, CASP5, DGKG, SLC12A9, OR7A10, BMPR2, FOXD2, INPP4A, PLEKHA8P1, POLM, MC2R, MBTPS1, MTHFSD, ARFIP1, ZNRD2, ARNT, SART3, HK1, DNAJC11, ARHGEF11, SPTLC1, GAS8-AS1, LOC284244, ARID3A,
KCNV2, TRAP1, VAV2, SZT2, IKBKB, CHD4, CCDC87, PLCL2, PTPRJ, PLOD2, IRGC, KLHDC10, OBP2A, ANGPTL8, GAGE1, SYNJ1, SLC2A11, ITGB3, GUCY1A2, DRICH1, ZNF550, PTGS2, LIM2, C2CD3, C6orf47,
PDE6A, CC2D1A, TRPM8, OSTF1, XCR1, NEUROD4, OTOF, CARD9, AFF3, TAS2R13, CDH8, IFNB1, NR2F6, NRL, RFPL1S, DHX57, PML, TAS2R7, POFUT2, SNX29, SIGLEC8, CHRNG, ASMTL-AS1, ZNF280A, ITPK1,
NLRP3, KLHL25, OTULINL, VPS53, ADGRE1, TRIM3, CCPG1, TECTA, NCKIPSD, HOXA2, GOSR2, PIK3C3, GADD45G, MTNAP1, FSTL4, CDYL, GRK3, QSER1, VPS37C, HMGN5, RGS12, RPL7, KLHL20, TMEM51, JPH2,
STAM2, EMC1, DGCR5, ZBTB6, TMEM94, KIF2A, IFNA21, CABP5, PCK2, STMN3, TTF1, CYLC1, SSTR1, MON2, OR7A17, SRGAP3, SDHAP1, PPFIA1, PPP2R5B, CCR8, GBF1, MAPK4, GLP2R, SERPINA3, RNF186,
ANGEL1, ACOT11, LOC100134713, NEURL1, PCDHGA9, LOC441204, MFAP3L, LTB4R2, YY2, SAP30L-AS1, MR1, LCMT2, SAGE1, FAM20B, PREX2, CCDC88C, P4HB, SCIN, ASTN1, MIF, PFKL, CLCC1, PPP1R10, TMEM8B, CDK13

Down-regulated or lower (300):
TERF2IP RPS27 PSMC3IP IFT25 AZGP1P1 RAD51B PPARD MED14 MSH6 OR1A1 CES1P1 PRRG3 TRAIP KPTN CEP135 PSMD11 NPFF MTX2 OPRM1 RPLP1 ACSM1 KLRD1 MMP24 LY6G6E GFRA3
SLC34A1 SCLY TPMT PPIA KRI1 PTPN6 CDKN2A GMEB2 FGF3 PLA2G3 CEP43 TLE6 CAPN10 LRRC42 LAPTM4A MCRS1 CUL3 NDUFB7 TIMELESS MAST1 FAM149B1 OGFOD2 CORT PTPN21 HNF4A
HJURP RPS3A TAB1 PNPLA3 STAG3L4 FGF6 PKLR WNT8B LPAL2 COIL DCAF4 PTCH2 ONECUT1 ALG13 RPL23AP53 GPR85 CEMP1 NECTIN1 GJA1 ZNF16 LENEP PEX5 HTR1E CGGBP1 KIF20B
TULP1 OAZ3 NRTN NKAPD1 TINF2 BAZ2A HROB PSG1 SAP30L ATP2B3 GEMIN8 HCFC1R1 PPP4R1 WRAP53 ITGB1BP1 UGDH CYP2A7P1 H2AP ZNF135 C1orf159 DCAF1 APH1A LYZL6 IGHG1 ODAD2
DLG5 NPY2R KAT8 STUB1 ASB1 TGFB1 ADAM20 PKD2L2 PDE6D NUBP2 FAM120C STX4 DYRK1A MSH4 FOXJ2 IDUA RHBDL1 AGBL5 RPS12 CEP192 AMELY ZNF174 RREB1 PLK4 ZBTB7C
NCAPH2 ACTR5 HNRNPA1 ATG7 CT62 ENOX2 KCNF1 BARX2 BNIP1 JPT2 SHARPIN ADCY1 PCNP ZSCAN2 KCMF1 CNOT9 FDPS PANK3 RPS16 SCN8A MGAT5 RPL9 DBH ATG14 KCNJ9
RPL35A RPSA RUNX1 MYH6 NKAIN1 CHRNE COPS7B DSTYK MLL4 THAP12 GRIN2B GABRR2 CSRP1 RPL27 NOCT CHRDL1 GRM4 HTR1D ART1 SMIM8 NCR1 ERG28 TRAPPC12 PCDHA2 POPDC2
WRNIP1 NOL12 ZNF185 ZNF24 FRS3 TSR3 CUL2 AFF2 SHQ1 SLC18A3 FUBP1 WDTC1 SCN5A GLRX3 HS3ST3B1 SLC66A1 FETUB DLGAP2 CCDC28B TAFAZZIN NAA60 MVD SLC66A3 ZSCAN12 TRMT1
RBM48 MMP27 NPHP4 RNF2 ZNF668 RPS28 CDC25C LMTK2 TTC19 TUBGCP2 SGCA PRO2964 TCL6 USP48 OPRL1 CRYGC TBC1D29P RDH8 UBE2I SFRP5 ABCC8 CLDN9 GLP1R HMGCS1 C22orf31
SNX29P2 DTNB LINC00474 NUP54 TADA3 ZNF74 MRTFA TIMCC USP22 ADAMTS8 PIK3C2B MAPK8IP3 C10orf95 ENOPH1 YJU2 F2RL3 PHF24 LMX1B TGFBI NENF OCLM UCN RRP1B HAT1 DSCC1
ABCA2 WAPL CHAF1B RPL10 BCL3 SMAD5-AS1 MTMR8 SOX30 SCCPDH ANK1 OTUD7B RPS29 RFC2 NGDN AUNIP EIF5 EEF2KMT CIITA MVK MYH15 CSNK1A1 RPL23A SERGEF NDST2 RPS7
MTHFR MBL1P INTS15 SYT5 LOC100131825 SNX15 ZNF639 DNPEP BRD7P3 MTNR1B PAX5 CEP72 ITGB1 CNGB3 RPS15A POM121 EFCAB6 RPS14 SPN ZNHIT3 TRMT13 CCDC85B PRR14 AAK1 ZFTRAF1
